Set: ACVR1 knockdown 96h A549
Species: Homo sapiens
Database: Enrichr library L1000 Kinase and GPCR Perturbations
Set type: genes differentially expressed after knockdown, knockout, mutation or overexpression of the named gene
Resource: https://clue.io/

Up-regulated or higher (300):
ABCA11P, ABCD1, ABL2, ACO2, ACTL7A, ACTR5, ADAM3A, ADAMTS12, ADRA2C, ALPK1, ANAPC2, AP3S1, ARSD, ASB8, ASIC2, ASMTL-AS1, ATG101, ATP5F1D, ATP6V1B1, BOLA1, BRIX1, BTF3P11, C19orf73, CACNA1H, CACNG2,
CADM3, CAMK2A, CCDC33, CCDC40, CCL25, CD22, CD2BP2, CD68, CD80, CEACAM21, CFAP68, CHAT, CHIC2, CHRNA4, CHST4, CIITA, CMA1, CMTR1, CRHR2, CRTAC1, CRYBB2, CSNK1G1, CTAG2, CYSLTR1, DDN,
DDO, DGCR2, DIO2, DISC1, DOT1L, E2F2, EDNRA, EEF2, EIF1AX, EIF4G1, ELK4, ELL, EPS15L1, ERN1, ETV6, EWSR1, EXOSC1, FABP3, FAM215A, FAM90A1, FARS2, FBXL18, FGF22, FILIP1L, FKBP4,
FKBP5, FSTL4, G6PC2, GALNT3, GAST, GBX1, GKN1, GNAT1, GNB1L, GNRH2, GP6, GPR162, GPR21, GPR37L1, GPR63, GSTM1, GTF2A1, GUCY2D, GYPE, H4C7, H6PD, HAMP, HBBP1, HNRNPDL, HNRNPK,
HOXA6, HPCA, HTR4, IFNA10, IFNA7, IFNA8, IGSF9B, IL12B, IL2RG, IL36R, INHA, INPP5E, INTS1, IQSEC2, ISG15, ITSN1, JPH2, KCNA6, KCNH6, KCNJ5, KCNS1, KCTD20, KIF25-AS1, KIR2DL4, KIR2DS3,
KLHDC2, KLHL12, KLHL22, KLRG1, KRTAP9-9, LDB1, LILRA5, LINC01565, LLGL1, LOC100130741, LOC100134713, LOC100272228, LOC100287387, LOC100507619, LOC202181, LZTS1, MAP2K7, MAPKAPK5, MAPKAPK5-AS1, MASP1, MC1R, MC3R, MCHR1, MECP2, MED20,
MED22, MGC2752, MGC4859, MIA3, MIER2, MINK1, MIR622, MLLT1, MLXIP, MRPS18A, MRS2, MTNR1A, MTRF1L, MUM1, MYH7, NAA40, NDUFV2, NEIL1, NEU3, NEUROD6, NOP10, NOS1, NPFF, NPHS1, NR2F6,
NR3C1, NRXN3, NTN3, OPRK1, OR10H3, OR12D2, OR2B2, OR2F1, OSBPL10, OSGEP, P2RY4, PAK5, PAX3, PAX7, PCDHA5, PCDHB17P, PDE12, PDE4A, PDE6G, PDHX, PDX1, PF4V1, PIWIL2, PLA2G1B, PNPLA2,
POU4F2, PPIL2, PPP1R11, PPP1R37, PPP2R5A, PRAMEF10, PRAMEF11, PRAMEF12, PRLH, PRPH2, PRR14, PRY, PTPRU, RAB3B, RAB40AL, RAB9BP1, RAD54L2, RAG2, RARS1, RASGRF1, RBBP9, RCVRN, RNF40, RPUSD2, RUSC2,
S100A5, S1PR2, SAFB2, SAMD4A, SAMD4B, SCNN1A, SDF2L1, SERHL2, SGK1, SHH, SIGLEC9, SLC10A2, SLC17A7, SLC35A1, SLC35E1, SNRNP200, SNX3, SPACA9, SPIN2A, SPTB, SRF, SYT5, TAF1C, TASL, TBC1D22B,
TBX10, TCP10L, TEX12, TEX13B, TEX15, TF, THPO, THRA, TMC5, TMEM187, TMEM267, TMEM74B, TMEM8B, TOM1L2, TREM1, TRHR, TRIM46, TRIP11, TRMU, TRPM1, TTC12, TTC38, TTLL5, TUBA3C, TXNIP,
UBE2L3, UBFD1, UPK2, UROD, USP22, USP46, VCX2, VPS50, WHRN, ZBTB18, ZBTB22, ZBTB40, ZC3H7B, ZKSCAN5, ZNF205-AS1, ZNF282, ZNF335, ZNF354A, ZNF355P, ZNF408, ZNF440, ZNF613, ZNF639, ZNF768, ZNF778

Down-regulated or lower (300):
EVPL, CKAP5, STRA6, SFRP5, HUS1, BUB1, APOBEC3C, PUF60, PDSS1, DOCK6, APTX, TM9SF4, FNBP4, CHST11, FAM110D, HYI, DNM1, SLC25A40, ATP8A2, SIL1, HTN1, SPTBN1, SRSF7, NAA16, FAU,
NACA2, AARS1, ANGPTL8, UBOX5, RAB3IL1, TRAPPC3, RNF141, ZNF385D, ABCC6, NDUFA9, FAIM2, MDH2, PLSCR4, SARAF, ADGRE1, ATP6V0A4, SLC35B1, TAFAZZIN, ATP6AP1, DPYSL2, NIF3L1, YY1AP1, PNMA2, GALR2, KCNC2,
SLC38A6, TRAF2, CUL4A, SNX19, TSPAN3, ANXA7, CDK5, TBXAS1, FPR2, RASGRP2, ALDH3A1, RASSF4, BBS7, DZIP1, TFEB, PPL, TUBG2, ALDH8A1, SNRNP27, ATMIN, RGCC, BDKRB2, OR7C1, ORAI2, LAX1,
ABCA7, PRX, AMIGO2, CYTH2, ARL2, SEL1L, CCDC93, DRG2, LOC399904, EPB41L1, TIAM1, MNMIP1, GAA, PRKY, NID2, ATXN3, STATH, BRIP1, SUCLA2, SH3BP2, LANCL2, SEPHS1, GTF2H1, PAPSS2, ACSM1,
ENOPH1, FOCAD, ADM, RND3, ITGB5, MAGEL2, HKDC1, RSU1, GRM6, CCDC85B, VIM, UTP20, CAV1, LRPPRC, EEF1A2, PRSS23, SYNE1, STARD8, IQGAP1, NCBP1, CYP4F3, DDX10, HMGXB3, AVL9, FH,
ATP1B1, PADI3, IL22RA1, RNH1, BLVRA, ACADVL, LGMN, PIDD1, PROCR, IGLV6-57, DAPK3, NSMAF, MLX, ORC2, SSTR1, KIAA0513, ULBP1, NME1, IER3, ARNT2, POMT1, BORA, EIF3K, GABPB1, STOML2,
TNMD, PEPD, BAZ2A, MEX3C, PTGES, SCGB2A1, TRAF6, SYT1, CTLA4, STAB1, OGG1, RNF126, RAB2A, TRIM21, MAB21L4, CNIH1, NDUFA2, PELI2, MAP6D1, SSR4, VAX2, MAP3K14, MTMR14, RBX1, USP39,
NT5M, PAK2, COA4, F11R, ANXA2, RPL14, SYNJ2, SLC38A1, APPBP2, NPTX2, KDSR, POLR2L, MYDGF, PC, TMEM238L, DOK4, CCNB1, HSPA9, BCORL1, ELOVL1, COX8A, CADM4, DIPK1A, ASPH, VPS26C,
KIF20B, PLK4, CLIP4, FBXL8, RBBP4, OXA1L, PAK4, PLEKHA4, INF2, ARRB1, NGFR, NSL1, DEXI, PRM2, MID1, HNRNPF, PFN1, ITSN2, SENP6, EIF2B1, CLCC1, TLR6, IDH1, ABCA12, TUBA4B,
CCDC28A, POLR2D, TNKS, RABL3, SMO, ABCD4, SLC2A1, RPS4Y1, LMNA, SLC7A5, TNIP3, PFKFB3, SELE, GRM4, ZNHIT3, PRKN, TCTN3, CELSR3, RRBP1, LIMD1, PAAF1, KRT7, RAN, TLK1, SLC9A5,
TUBGCP5, FDPS, PPIB, COPB2, APOL6, GFM1, MRE11, GPR132, TIMELESS, TIMM23, PITPNA, NTNG1, MRPS12, AKR1B1, RAD51AP1, HEG1, CCDC9, TIAM2, NIPSNAP1, KIF18A, ACVR1B, CAV2, NUTF2, TUBA8, INHBC,
DBR1, STAT5A, UCHL1, TRIM37, KRT23, HLCS, PGAP6, SIGLEC6, KRT81, KREMEN2, RNMT, BMPR1B, UBASH3A, MLH1, BMS1, XRCC5, TCF15, ZBTB7C, DIMT1, PGM1, GRIK5, ADRB3, DDX47, ULK2, NOP14-AS1
